# DAPK3 knockdown 96h HT29

Organism: Homo sapiens
Source: Enrichr library L1000 Kinase and GPCR Perturbations
Set type: genes differentially expressed after knockdown, knockout, mutation or overexpression of the named gene
Resource: https://clue.io/

Up-regulated or higher (300):
ABCB9 ABCG4 ABHD18 ADRB2 ADRB3 AHDC1 AIP AIRE AKIRIN1 ALPG APBA1 APC2 ARID5B ATP6V0D1 ATP6V0E1 ATRX BAIAP2 BCL2L14 BMP2K BMP8A BORCS6 BORCS8 BRF2 BTK BTN3A2
C12orf43 C2CD2 CACNA1B CADM4 CARF CBR4 CCDC57 CCDC69 CCDC82 CCDC88C CCR7 CCT7 CD244 CD28 CDC37L1 CDHR1 CDKN1B CFAP410 CFL1 CGRRF1 CIC CLCN4 CLUL1 CNOT4 COA4
COPS7B COPZ2 COX6A1 CSH1 CSH2 CSHL1 CTNNA3 CTPS1 CTSL CUZD1 CYB561 CYP2C18 DAPP1 DBP DCAF13 DCAF4 DDX42 DKFZP434A062 DLST DNAAF8 DNAJB14 DPH2 DTNB DUSP8 E2F2
EDEM2 EDN2 EGFR EIF4A1 ELN ELOA ELOVL5 EMC9 ENTPD4 ENTPD7 EPHA3 ESPN ETV2 ETV3 EXOSC2 FARSA FASTKD4 FCAR FGF8 FGFR4 FICD FOXH1 FSCN2 GABPB1-IT1 GADD45B
GATB GFAP GH1 GLMN GNL2 GNL3L GP6 GPC4 GPER1 GRM8 GRPEL1 GTF2E1 GUCA1A H2AC15 H3-4 HDAC11 HDC HECTD3 HEMK1 HMGB3P1 HNF1A HNRNPUL1 HOXA7 HSBP1 HSPBAP1
HTR6 IBTK IDH3B IKZF4 IL12RB2 INHBA INPP5D INTS7 IPCEF1 IRGC ITGA9 JADE1 JADE2 JAM3 KDM4A KDM5A KEAP1 KIR3DX1 KLHL26 KRABD4 KRT19P2 L2HGDH LAMC2 LENEP LIAS
LMX1B LOC100131532 LOC157562 LOC79999 LPAL2 LRRC20 MAMLD1 MBTD1 MCCC1 MCTP2 METAP2 MIS12 MNAT1 MOG MRM3 MRPL17 MRPS12 MRPS18B MUC7 MYO1C NCALD NEU2 NFIC NFKBIB NMT1
NOC4L NPAS1 NPHS1 NPIPB3 NPPA NR5A1 NTRK2 NUDT7 NUP88 NXF2 OPRK1 PAAF1 PABPC1 PABPN1 PCDH11Y PCNX1 PDE6A PGK2 PIGR PLA2G6 PLEKHA2 PLPBP PMEPA1 POGZ POMT2
PPIL6 PPP2R5A PRDM8 PSMC4 PTGER1 PYY2 R3HCC1L RALA RAPSN RASGRP2 RBM34 RBM4 RBM42 RBMX2 RBMXL2 RCAN3 RGS14 RGS6 RGSL1 RIF1 RIN1 RIN3 RNASEH2A RPL13P5 RPL23A
RPLP1 RPS28 RPS4X SARAF SART3 SAV1 SDHAF1 SEC31A SFI1 SHH SLC12A6 SLC24A2 SLC25A11 SLC25A42 SLC34A2 SLC4A5 SLC6A13 SMOX SPINT3 SPPL2B STARD3 STC2 TAPT1 TDRD1 TEC
TENM4 TMEM267 TNNI3K TNP1 TOB2 TOMM20 TOX4 TPCN1 TPK1 TPT1 TRAF3IP3 TREX2 TRIM28 TSKU TSLIG2 TSPAN32 TSR1 TTC38 TWNK TXN2 TXNL1 UBE2L3 UBQLN3 USP2 USP34
USP8 USPL1 VEZT VGLL4 VIL1 VSX1 WDR4 WDR74 WNT1 WSCD2 XPA XPNPEP1 YIPF2 YJU2 YJU2B YWHAE ZBTB32 ZBTB35 ZBTB7A ZIC4 ZNF639 ZNF696 ZNF821 ZXDB ZZEF1

Down-regulated or lower (300):
ACSL6 ADAM17 ADAM18 ADAM5 ADCY10 ADGRF5 ADNP ADPRM AFF2 ANGEL2 ANKS1B AP4E1 APPBP2 ARHGAP1 ASF1A ATP13A2 ATP2C1 ATXN10 ATXN2 AZGP1P1 B3GALT1 BMP4 BMPR2 BPNT1 BRWD1
C10orf95 CAMSAP1 CAMTA1 CAPN2 CARD8 CARM1 CASQ1 CCDC85B CCHCR1 CCNP CD44 CDC16 CDC25C CDC42 CDC45 CDC6 CDH18 CDH20 CEBPZ CENPN CEP162 CEP41 CEP85 CFAP74 CHD9
CHMP4A CHST10 CNDP2 CNGB1 COMMD4 COQ10B CPA4 CRYAA CSTPP1 CUL5 CYB5R2 CYLC1 CYP1A2 CYP2A13 DCT DELEC1 DHFR DHRS12 DIAPH2-AS1 DIAPH3 DKFZP434C153 DLGAP2 DMD DNAH2 DNAI2
DNAJC8 DNASE1L1 DOCK5 DPY19L1P1 DRC3 DUS4L DUX4L8 ECE1 EGFL6 EGLN1 ELOVL6 EML3 EPHB4 ERC2-IT1 EXO1 FAM76A FASTKD2 FBXL2 FIRRM FLT4 FSCN3 G6PC1 GABRA3 GABRG3 GART
GEMIN4 GEMIN8 GGA1 GGA2 GINS3 GNAS GOLGA6A GPR107 GRIA2 GYPE H2AJ H3C7 HECA HERC1 HES2 HEXA-AS1 HIGD1B HLA-DRA HLA-DRB1 HOXB3 HSPA8 HTR3A HTT IFT57 IGF2BP2
IGHA1 INSL6 IQCH IQCK JAK3 KALRN KCNJ1 KCNK15 KIR2DS1 KMT5A KPNA1 KRT83 KRTAP4-7 LATS1 LBX1 LCOR LGALS13 LOC100130331 LOC100131298 LRP4 MADCAM1 MAGEB4 MAN1A2 MAPK13 MAPT
MROH7 MRPL34 MYO5A NAALADL1 NAG18 NAGA NBR2 NCAPH NCK1 NEK2 NHERF2 NHERF4 NOX3 NPAP1 NPPC NRG2 NRP1 NRP2 NRXN3 NTN1 NTNG1 NTS NUP50 NUP85 OR2B2
OR2B6 OR3A1 OR3A2 PAFAH1B1 PAH PALB2 PAX3 PCDH11X PCDHGA11 PCDHGB6 PCLO PDE3A PIGQ PLA2G2F PLAAT1 PNLIPRP1 POLR1G POPDC2 POU2F3 PPP1R2C PPP2R5B PREX2 PRKAR1B PRMT2 PRO2012
PRP4K PSMC2 PSMD5 PTGDR PTP4A2 PVT1 QRICH1 RABEP1 RAD21L1 RALBP1 RASGRF1 RB1 RBL1 RBM12 RBM12B-AS1 REG1A REG1CP RELN RFXAP RNASEH1 RNASEH2B RNF170 RNF187 RNH1 ROBO4
ROS1 RPGRIP1L RPN1 RPRD1A RPS13 RPS6KC1 RRH RXYLT1 SAMM50 SENP5 SERP1 SETD2 SH3GL3 SHANK2 SIGMAR1 SLC24A1 SLC25A30 SLC35B1 SLC35F2 SLC38A4 SLCO2B1 SPP2 SPTLC3 SRD5A2 SRD5A3
SRPRA ST20 STAB1 STK25 STMN1 SYCP1 SYN1 TAL1 TASP1 TBC1D9B TCL6 TEX30 TIA1 TINF2 TJP3 TLE1 TMEM50A TMPO TP63 TPP2 TRAPPC3 TSBP1 TSHZ2 TSR3 TTC12
TTC23 TWF1 UBA5 UBTF UMOD UMPS UNC93A VARS1 VDAC3 VIP VPS13D VPS26C WNT3 WNT8B XBP1 XCR1 YEATS4 YOD1 ZCCHC2 ZDHHC4 ZFPL1 ZNF112 ZNF174 ZNF442 ZNF682
